# CPC006 VCAP 6H-thioridazine hydrochloride-10.0

Organism: Homo sapiens
Source: Enrichr library LINCS L1000 Chem Pert
Set type: genes differentially expressed after treatment with a drug or compound
Resource: https://clue.io/

Up-regulated or higher (69):
- ARID4B (AT-rich interaction domain 4B)
- APOE (apolipoprotein E)
- PTPN22 (protein tyrosine phosphatase non-receptor type 22)
- ACTB (actin beta)
- CLCN7 (Cl-/H+ antiporter 7)
- ARHGAP12 (Rho GTPase activating protein 12)
- DNAJB4 (DnaJ heat shock protein family (Hsp40) member B4)
- IGF1R (insulin like growth factor 1 receptor)
- CIZ1 (CDKN1A interacting zinc finger protein 1)
- SYK (spleen associated tyrosine kinase)
- NAXD (NAD(P)HX dehydratase)
- ADH5 (alcohol dehydrogenase 5 (class III), chi polypeptide)
- EPPK1 (epiplakin 1)
- JUN (Jun proto-oncogene, AP-1 transcription factor subunit)
- CFAP45 (cilia and flagella associated protein 45)
- GNB5 (G protein subunit beta 5)
- NRIP2 (nuclear receptor interacting protein 2)
- CLTA (clathrin light chain A)
- CYP2A7 (cytochrome P450 family 2 subfamily A member 7)
- CDC25B (cell division cycle 25B)
- ZNF821 (zinc finger protein 821)
- CDC20 (cell division cycle 20)
- BATF (basic leucine zipper ATF-like transcription factor)
- DSG2 (desmoglein 2)
- GMNN (geminin DNA replication inhibitor)
- COL1A1 (collagen type I alpha 1 chain)
- ZWINT (ZW10 interacting kinetochore protein)
- C5 (complement C5)
- ABI2 (abl interactor 2)
- NPHP4 (nephrocystin 4)
- CDK2 (cyclin dependent kinase 2)
- ETS2 (ETS proto-oncogene 2, transcription factor)
- SORBS3 (sorbin and SH3 domain containing 3)
- ST8SIA3 (ST8 alpha-N-acetyl-neuraminide alpha-2,8-sialyltransferase 3)
- EP400 (E1A binding protein p400)
- CHMP2B (charged multivesicular body protein 2B)
- LILRB3 (leukocyte immunoglobulin like receptor B3)
- CUL4B (cullin 4B)
- CRISP1 (cysteine rich secretory protein 1)
- DUSP6 (dual specificity phosphatase 6)
- DLGAP1 (DLG associated protein 1)
- PRKCI (protein kinase C iota)
- NRIP3 (nuclear receptor interacting protein 3)
- MSH6 (mutS homolog 6)
- DLGAP4 (DLG associated protein 4)
- ABL1 (ABL proto-oncogene 1, non-receptor tyrosine kinase)
- CA12 (carbonic anhydrase 12)
- XBP1 (X-box binding protein 1)
- CLPX (caseinolytic mitochondrial matrix peptidase chaperone subunit X)
- CEP76 (centrosomal protein 76)
- CHRDL1 (chordin like 1)
- NOTCH1 (notch receptor 1)
- ANXA11 (annexin A11)
- ARHGAP28 (Rho GTPase activating protein 28)
- HNRNPA3 (heterogeneous nuclear ribonucleoprotein A3)
- RPL4 (ribosomal protein L4)
- PWP1 (PWP1 homolog, endonuclein)
- CBFA2T2 (CBFA2/RUNX1 partner transcriptional co-repressor 2)
- PTGER4 (prostaglandin E receptor 4)
- CACYBP (calcyclin binding protein)
- CBLL1 (Cbl proto-oncogene like 1)
- ABR (ABR activator of RhoGEF and GTPase)
- KCNF1 (potassium voltage-gated channel modifier subfamily F member 1)
- ALG12 (ALG12 alpha-1,6-mannosyltransferase)
- CFAP68 (cilia and flagella associated protein 68)
- ZNF83 (zinc finger protein 83)
- DNAJC9 (DnaJ heat shock protein family (Hsp40) member C9)
- FUT9 (fucosyltransferase 9)
- ARL4A (ARF like GTPase 4A)

Down-regulated or lower (28):
TBC1D1, CAPZB, RNMT, DPP6, TOR1A, HNRNPH2, DMWD, KIF18B, HERC6, CYP51A1, GFRA3, CMA1, EPOR, CREBL2, AKTIP, WASHC3, APBA1, BBS7, LIPA, XPO7, SLC14A2, ACO2, ATP2C2, CALM1, ABHD5,
CCDC25, BTC, CLN3
